Silenced gene: RBBP4
Species: Homo sapiens
Database: CM4AI KOLF21J CRISPRi Gene Perturbation Atlas, Harmonizome

Up-regulated genes (309):
ABCA13, ABCB6, ABCC6, ACBD4, ACE, ACKR3, ACOT6, ACRBP, ACTG2, ACVR2A, ADAM22, ADGRL3, AIFM2, AKAP3, ALDOA, AMN, ANXA9, ARHGEF35, ASGR1, ASPH, ATAD3C, B4GALNT2, BATF3, BCO2, BEGAIN,
BEND6, BMP4, BRINP3, BST1, C1QTNF12, C20orf203, C8orf58, CA3, CACNA2D1, CAGE1, CAMK1, CAV2, CCDC159, CCDC172, CCN3, CD101, CD164L2, CD80, CFAP206, CFAP210, CFAP299, CHP2, CHRM1, CIROZ, CLBA1,
CLDN11, CLTRN, CMTM4, CNR1, CNR2, CNTN6, COASY, COL26A1, COL4A3, CPNE5, CRACDL, CSAD, CTDSP1, CTNNA3, CTSK, CTTNBP2, CXCR4, CYP2B6, DACT2, DAW1, DBH, DDIT4L, DEF6, DRC1, EEF1A2,
EFNA3, EIF1AD, ETV2, EXO5, F7, FAAP100, FABP6, FAM117A, FAM178B, FAM216B, FBXO32, FES, FGF23, FIBCD1, FIZ1, FMNL1, FMO3, FOXO6, FRZB, GAL3ST4, GDPD5, GGACT, GHRL, GJB5, GLIPR1L1,
GLYCTK, GMIP, GNG11, GOLGA6L4, GOLGA8H, GPAT2, GPAT3, GPR68, GRAMD4, GRK5, GRM1, GRM5, GTF2F2, GTF2IRD2, GUCA1B, H2BW2, HAUS7, HCK, HEY1, HEYL, HIVEP3, HMX2, HRH3, HSPA12B, ICAM1,
IFIH1, IKZF3, INMT, IQCC, IQCJ, ITGA4, JAG2, JUNB, KCNG2, KCNK15, KIFC3, KIRREL2, LANCL3, LEMD1, LETM2, LGALS3, LHX1, LIG4, LIX1, LMX1A, LOC122526780, LOC124902694, LOXHD1, LPA, LRRC17,
LRRC3, MAMSTR, MAP10, MAT1A, MMAA, MROH8, MUSK, MYL3, MYLK4, NDST4, NDUFV1, NEURL1, NFIX, NGFR, NPAP1, NPIPA7, NPIPB2, NPY5R, NTRK2, NUDCD3, NUDT10, NXPH1, OC90, OVCH2, OXCT2,
OXSM, P2RY11, PABPC1L2B, PADI2, PARP3, PCDHB10, PCDHGA8, PCSK1, PDE1A, PDE7B, PDK2, PHYHIPL, PI4K2A, PIWIL2, PLAAT1, PLCZ1, PLLP, PLXNA3, PNLDC1, POF1B, POU3F4, PPM1F, PPP1R42, PRCD, PRIMA1,
PROM2, PRPF40A, PSAT1, PTBP1, PTPRN, RAB12, RAB37, RAB3IL1, RASAL3, RENBP, RERGL, RGS22, RNFT1, RPS6KA4, RSPH4A, RUMY2, RYR2, SCG5, SCUBE1, SDR16C5, SGPP2, SH2D2A, SH2D3C, SIDT2, SIGLEC10,
SIX1, SKIC2, SKIC8, SLC12A1, SLC16A13, SLC16A3, SLC25A51, SLC35D3, SLC35G5, SLC3A1, SLC45A2, SLC46A3, SLC5A2, SMTNL2, SNX12, SNX32, SOWAHB, SOX7, SPARCL1, SPEF2, SPINK2, SPMAP2L, SPON1, SPX, SRRM2,
SSR1, ST8SIA2, STARD10, STING1, STK26, STXBP2, SYT3, SYT7, TBP, TBPL2, TCEAL1, TCF7L1, TCTA, TENT2, TFCP2L1, TGM3, TIMELESS, TM4SF1, TMEM102, TMEM114, TMEM215, TMEM225B, TMEM60, TMPRSS11F, TNIP3,
TNNC1, TNS2, TOMM40L, TOR4A, TPM2, TRABD2A, TRIM34, TRPV6, TTC22, TUFT1, TXNL1, UBE2D3, UBE2K, UBOX5, UNC79, USE1, VEGFC, VILL, VPS9D1, VSTM2L, VWF, WDR93, WNT3A, ZC3H15, ZNF19,
ZNF415, ZNF491, ZNF501, ZNF583, ZNF597, ZNF692, ZNF737, ZSCAN5B, ZYG11A
